Set: Human Treg Il-12 Stimulation GSE119191 1
Species: Homo sapiens
Database: Enrichr library RNAseq Automatic GEO Signatures Human
Study: GSE119191
Set type: genes differentially expressed between conditions of a GEO RNA-seq study

Up-regulated or higher (250):
ABCA1, AC006011.4, AC007325.4, AC024592.12, ADISSP, AHCY, AIFM2, AK4, AK4P1, ALKBH6, ANKRD22, ARMC6, ATP6V0A4, ATP6V0B, ATP8B4, ATP9A, B3GALT6, BAK1, BATF3, BIRC5, BLVRB, BNIP3, BOP1, BRME1, BTNL8,
C12orf43, C19orf48P, C6orf52, CASR, CCDC167, CCDC43, CCL3L3, CCL4L2, CCNE1, CCNF, CD320, CD70, CDC25A, CDC25C, CDC6, CDCA3, CDCA5, CENPH, CENPM, CENPO, CHAF1A, CHCHD6, CKS1B, CLSPN, COASY,
COPRS, CXCL16, CXCL8, CYC1, DGKI, DHCR24, DHCR7, DHRS3, DPCD, DTYMK, DUSP5, E2F1, EBI3, EBNA1BP2, EBP, EMC6, EPAS1, EXOSC4, EXOSC5, FAM156B, FAM174B, FAM216A, FBXW9, FES, FN1,
FURIN, FUZ, G0S2, GAL, GCSH, GCSHP5, GEMIN6, GINS2, GINS4, GLA, GMNN, GZMH, H2AC17, HMGA1, HMGCS1, HSP90AA1, HSPE1, ICAM1, IFI30, IFNG, IGHA1, IGHV1-3, IGHV1OR15-1, IL10, IL12RB2,
IL18RAP, IL23R, IMPDH2, INTS5, ISOC2, JAM3, KIR2DL4, LCN10, LIPM, LRRC28, LRRC59, LSM2, LTA, MAP3K8, MARCKSL1, MCAT, MCM2, MCRIP2, MDK, MEST, METRNL, MFSD12, MFSD2A, MIS18A, MMAB,
MRPL11, MRPL12, MRPL14, MRPL24, MRPL58, MRPS11, MRPS15, MRPS33, MT1A, MTFP1, MVK, MYBL2, MYO1B, NARF, NCLN, NDUFC2-KCTD14, NHP2, NKG7, NOL3, NOP16, NOTCH2, NUDT18, NUP188, ODAPH, ORC1,
P2RX5, PAK1IP1, PDF, PDXP, PGD, PGP, PHKA1, PKMYT1, POLR2H, POLR3H, PPIF, PPIH, PRC1, PRMT5, PRSS21, PSMB5, PSMB6, PSMB7, PSMC3, PSMC3IP, PSME2, PVALB, PXMP2, RABGGTB, RALA,
RBM8A, RBMX2, RCAN2, RELB, RHEBL1, RHOD, RNF19B, RP11-294C11.4, RP11-294C11.5, RP11-411B6.6, RP11-465B22.3, RRP15, RRP7A, S100A9, SAMD10, SATB1, SCD, SEC61A1, SEMA4A, SERPINB6, SGO1, SH3BGR, SIAH2, SIVA1, SLC25A19,
SLC27A2, SLC2A1, SLC2A8, SLC37A4, SLC39A3, SLC43A3, SLCO4A1, SMIM11B, SMPD4, SNTA1, SPHK1, SQLE, STEAP1, STRA13, SUV39H1, TARBP2, TBX21, TEDC2, TESC, TEX29, THEM6, TIMM13, TIMM17B, TIMM8A, TIPIN,
TLCD1, TMA16, TMEM208, TMEM41A, TMEM97, TMUB1, TNFRSF18, TNFRSF25, TNFRSF8, TP53INP2, TRAIP, TRAPPC2L, TROAP, TUBB3, TUBB6, TXNDC17, UBD, UBE2S, WDR54, WRAP53, YIF1A, ZFTA, ZMYND19, ZNRD2, ZNRF1

Down-regulated or lower (250):
AFAP1L2, ATF7IP, ZNF347, CDHR3, ZFP37, ZNF345, CTD-2207O23.3, LY9, PLB1, LCA5L, ZNF702P, MLLT10P1, TRAJ27, TRAJ35, VSIG1, TGFBR3, CCDC141, TTN, CNST, MAP1A, ASH1L, CLNK, ATP10D, RFXAP, CREBRF,
AKR1C2, AL078584.1, OLFM2, MDS2, SYNE1, HACE1, CCR9, RNF125, PLBD1, AKAP11, TMEM131L, RBL2, TMEM117, ZNF540, F2RL2, IFNAR2, MEOX1, RP11-432B6.3, PCMTD1, CCNA1, PTGER2, CCNG2, CALCOCO1, DDX60L, TGFB1,
PARP15, SENP7, TRAJ22, AGTPBP1, IL7, RP11-632K20.7, INPP4B, PPP3CA, RUNX2, DOP1A, TBC1D4, CEP68, TRBV4-1, PCOLCE, TRIM71, SMG1P3, RP11-693N9.2, ZNF808, ZNF630, ADAM22, EXOC6B, GRIP1, UTRN, AC010547.9, ERCC6L2,
TNFRSF10A, ZNF337, DRC2, PSD3, RSRP1, LRRTM4, GSDME, ALOX5AP, ZFP28, KLHL6, RP3-382I10.7, FAM76A, TNFSF10, IL1RAP, ACTN1, RNF212, ATM, CD160, PLCL1, RP11-453E17.3, TXK, ZNF69, TRAJ42, TRIM5, SPECC1L-ADORA2A,
VAV3, KLHL3, YPEL2, ABHD18, PDE4DIP, JMJD1C, CTB-133G6.1, BMS1P2, RAB3GAP1, DGKE, MTCO1P11, TRBV5-4, RNPC3, PARP8, COL6A3, TAS2R18P, RP11-124L9.1, TRBV23-1, TMPRSS13, SYNJ2BP, TSC22D1, ZNF737, SP4, BACH1, HDAC9,
THBS4, MAP3K1, MBNL2, RP11-204C16.4, ZNF280D, POLH, NF1, DENND5B, WDR44, ERBIN, BEX4, CEACAM4, TPTE2P5, ZNF542P, AC092835.2, KLHL24, CD52, CD300LD, ZNF80, C1orf162, PI16, SCML4, SAMD9, BTBD9, PDE7A,
ABI3BP, PCMTD2, TCP11L2, DPYD, CTAGE4, MYO5C, EZH1, FNBP4, TNFSF13B, CDC14B, CDC14A, VPS13B, CALD1, PHC3, ADAM28, ZNF432, ARHGEF3, ARHGAP12, CSGALNACT1, LY75-CD302, TXNIP, LRRC2, RTTN, USP53, MAPK1,
OMG, TTC13, SMAD1, ZNF365, BCLAF3, YWHAQP6, IFIT6P, FNDC3A, OLA1P2, MS4A15, TKTL1, AC013264.1, EPS15P1, IL16, FSBP, MB, ITGB7, HHAT, GOLGA6L5P, MBP, HVCN1, TRBV13, N4BP2, PPDPF, PRKACB,
ZNF382, UBL3, USP25, TRBV30, PATJ, CCR6, FGL2, ZNF701, PLEKHB1, LPAR6, NRP1, SPATA31C2, SLFN5, RP11-156P1.2, DMTF1, RP4-777O23.3, RAP1GAP2, NR1D2, PHTF2, TRAT1, CAPG, FCER2, PGGT1B, TRAK2, B3GALT2,
GCNT2, TAGAP, SLC9A9, MUC21, MCF2L2, ZSWIM5, TRANK1, OR2A9P, PTPN4, SMIM11, RP3-509L4.3, TRAJ38, CTC-539A10.7, TBCK, ZNF566, ARAP2, TMEM244, RABGAP1L, GPRASP1, PPP2R2B, FAN1, ADHFE1, ZNF234, ZBP1, ABCD2
